Organism: Homo sapiens
Source: Harmonizome dataset CM4AI KOLF21J CRISPRi Gene Perturbation Atlas
Set type: gene perturbation
Association: gene-gene perturbation associations by differential expression of gene A following perturbation of gene B
Measurement: gene expression by RNA-seq

Increased expression (278):
LOC390937 PKP1 SERPINE3 RUNDC3B ECEL1 NOD2 OR10A2 SKOR2 LRRC52 SIGLEC7 MFAP4 KCNMB1 KCNRG CRB1 AKR1C2 BTK NCAN ZNF98 TAS2R3 AKAP3 NTRK2 HTR6 FAM167A KLRK1 PLIN4
SPINK1 SPINK4 NXPH4 CA1 GFI1 C11orf87 IFI6 COPZ2 RIMBP3C LONRF2 LONRF3 MUC22 NCCRP1 MPO TMC8 SPHK1 CYP27B1 AIPL1 ANKK1 CX3CR1 CD68 SFTPB BHLHE40 PTGER3 PTGER2
ZNF556 RPL3L USP50 SHISA7 TNS4 LCN12 OXCT2 PSCA CHRNB4 ACTL10 CATSPERH KY C3AR1 HBG2 GPR35 SPATA31C2 TBC1D3L SLC2A2 LMNTD2 TMPRSS5 ENKUR ASB5 C10orf53 GBP6 OTOF
H1-6 TBC1D3I WASL-DT LIPT2-AS1 LOC124903233 MDFIC2 SPAAR SERTM2 LY6L ELOA2 RNF227 MINAR2 CFAP119 MYL10 BST2 SAMD9L TACSTD2 GGACT CYP3A4 MSX1 PTP4A1 CATSPER3 ANXA13 THPO TNFRSF19
NXPE4 PTPRH CDX2 C1orf162 REC114 CBFB ABCA9 CSAG3 BEST3 FMR1NB VCX3A PGA5 C9 PLB1 CCR3 PRR18 KCNT1 TBX3 FOXD1 NMUR2 DBX1 OPRK1 EBLN1 RSPH10B2 C11orf96
ARR3 GCOM1 MAMLD1 MAB21L1 FIBIN PCDH12 RGCC SUPT20HL1 CNTF BRDT CD177 KRT15 CPO ERMN STAB1 FBXO39 NPIPB15 EBF2 IL17REL KCNK3 RSAD2 ZCCHC12 MDGA1 TCAP CDH26
C1orf105 GPR150 GPR149 C11orf42 MEIS2 PCDH20 CCDC78 RIIAD1 CFP RGS8 CLEC4A SLC38A3 MAP6 MESP1 ITGAM LY96 ANKRD53 CLEC9A FCRLB SPHKAP NTN5 IFFO2 PRH2 PHOX2A ALOX15B
A1CF ICAM4 RERGL GRAPL ASCL1 ZC3H11B TMEM45B NLRP1 AOC1 LY6G5C PLA2G1B IL33 OPN1SW PADI6 PTPN7 IFITM10 IFNE KCNJ15 POU3F3 ACKR1 GPAT2 STMND1 ZC2HC1B R3HDML LPAR5
EPX CYP2C19 TDO2 ATAD3B RAB3IL1 GDF3 CR1 SYCP3 CC2D2B XK MYRF HNRNPD GSKIP IST1 ME2 HMG20A SUSD3 GPS2 PADI1 ARGFX GLIS3 DUSP19 ZSCAN16 TBC1D30 ARMC12
FRMPD2 S100A2 PPME1 EMP1 CFAP126 BLOC1S3 RBM46 TMEM150C NOL4 ANKRD50 SERF1B SFRP1 RBM4 WARS1 SNX12 RASAL1 SRPK2 SLC2A14 MRPS22 RAB11FIP4 ILF3 NDUFB11 ASTN1 SNX13 YWHAE
CFAP46 YPEL2 TK2 GMEB1 GPR135 PABPC5 MYO5A AADACL3 MTBP AHI1 SNRPE ATP7B BRD10 RINT1 GTPBP6 ADAR SLC17A7 IL18 FAM131C C2orf81 ADAMTS4 HTR1E PSPN PPP1R3D MFSD11
SPATC1L CCNH ZNF785

Decreased expression (116):
DNAAF19 IL2RB TMEM132C PANO1 SNAI2 GRM6 HIGD1B ANXA1 MSANTD1 PM20D1 PLGLB1 ZNF823 ZNF471 KEL HSBP1L1 TRIM73 SHLD3 IQCN SCN7A FAM78A CIMIP4 GLCCI1 RSPH6A LYST NME8
KCNJ2 SLC22A13 MEF2B AKR1C1 ERICH6 KISS1 DRD3 GABRR3 XAB2 ZNF843 KCTD19 ACSBG2 FBP1 ZGLP1 ABO KLHL8 SDS TEX22 LURAP1 KHNYN MOK DCDC2 EFHD1 MAP10 BANF1
MTMR12 UNC5A YTHDC2 TMTC1 NLRC4 PSPC1 VMA12 PCED1A PLAGL1 PAF1 RCHY1 BRIX1 SNW1 PLD2 FADD C14orf132 FOXJ3 BCLAF3 HSPBAP1 SNORC TBL1X RNF25 DNAH9 RNF32 CGAS
CA3 NAXD EIF2AK1 TOP6BL S100A16 RABEP2 PKD1 ZMYND8 MRPL50 IQGAP1 ARHGEF16 PHKB SIKE1 SMTNL2 TDRD7 SS18 IRF6 RFLNB CYB5R2 LRRFIP1 TFDP2 INPP4A SYT6 NKD1 FBXO11
TPM1 PTPN6 DOCK6 CHMP4A WDR49 AARS2 CHRM2 FAM111A ANKRD28 SMIM12 RIMKLB C16orf46 EXOC7 CNOT3 PUS7L RARS2

Set: RAD17
RAD17 homolog (S. pombe). The protein encoded by this gene is highly similar to the gene product of Schizosaccharomyces pombe rad17, a cell cycle checkpoint gene required for cell cycle arrest and DNA damage repair in response to DNA damage. This protein shares strong similarity with DNA replication factor C (RFC), and can form a complex with RFCs. This protein binds to chromatin prior to DNA damage and is phosphorylated by the checkpoint kinase ATR following damage. This protein recruits the RAD1-RAD9-HUS1 checkpoint protein complex onto chromatin after DNA damage, which may be required for its phosphorylation. The phosphorylation of this protein is required for the DNA-damage-induced cell cycle G2 arrest, and is thought to be a critical early event during checkpoint signaling in DNA-damaged cells. Multiple alternatively spliced transcript variants of this gene, which encode four distinct protein isoforms, have been reported. Two pseudogenes, located on chromosomes 7 and 13, have been identified. [provided by RefSeq, Jul 2013] (NCBI Entrez Gene Database, 5884)
